BRD-K37687095_AZD-8330_A549_24_h_10_um
Homo sapiens, Harmonizome dataset LINCS L1000 CMAP Signatures of Differentially Expressed Genes for Small Molecules

Set type: small molecule perturbation
Association: gene-small molecule associations by differential expression of gene following small molecule perturbation
Measurement: gene expression by L1000 assay

Increased expression (99):
CFB, DSP, LY75, CDKN1C, TRAM2, SLC7A7, MFAP3L, SULT1A2, IKBKE, KRT17, IRF6, ISG15, GADD45B, PDGFA, RASGRP1, RETREG1, FOLR1, KRT8, GABARAPL1, POSTN, VAMP8, NDRG1, JUN, GLUL, PSMB8,
EPS8L2, COL4A1, CSF2RB, ATP2B4, ALDH5A1, TXNIP, EFNA1, THBS2, BEX4, IFI27, NREP, LAMA3, CAT, 1060P11.3, CGA, ST6GALNAC2, ATF3, HLA-F, ABHD4, GDPD5, PXDN, HPGD, RAB11FIP1, AKR1C1, GSN,
SYNGR3, HMGCR, KLF11, DUSP1, OXTR, MAF, COL9A3, CRYAB, COL5A1, IL32, SPARC, MAPKAPK2, IRF9, HMOX1, TAGLN2, HLA-B, COL1A1, KRT5, OLR1, STAT3, GRAMD2B, MAOA, DAB2, MMP7, KLF6,
ORAI3, TSKU, KRT15, LOX, HLA-G, FADS3, PDZK1IP1, SOX4, ADARB1, HOXA5, PDCD4, AKR1C2, COL9A2, SNAI2, SIK1, TMT1A, DAZAP2, SULT1A1, OBSL1, DLG5, MAP7, SERPINE1, YPEL5, PBXIP1

Decreased expression (121):
ALDH1A3 ANK2 ARHGAP29 ARL4C ASRGL1 AURKA BIRC5 BRCA1 C5 C7 CCNA2 CCND1 CCNF CDC25A CDC6 CDC7 CDH3 CDK1 CEACAM1 CEACAM6 CENPA CENPE CHEK1 CHL1 CRISP3
CTNNAL1 CXCL1 CXCL5 CXCL8 DCBLD2 DDX10 DEFA4 DKK1 DSCC1 DTL DUSP4 DUSP6 ECT2 EMP1 EPHA2 EREG ETV1 ETV4 ETV5 FLRT2 FOSL1 FOXM1 GINS2 GRWD1 HJURP
HMGA2 HMGB2 ID1 IGFBP5 ITGAE KIF18B KIF4A KLK11 MAD2L1 MALL MCM10 MCM3 MCM4 MCM5 MCUB MLPH MUC5B MYBL2 NAV3 NCAPG NEIL3 NETO2 NR2F1 NSD2 NT5E
NTS PCSK1 PDE4B PDGFRA PDZRN3 PHLDA1 PITPNC1 POLE2 PRIM1 PTPN12 RAD51C RFC2 RFC4 RGS2 RPA3 RRM2 S100A12 SERPINB2 SLC20A1 SLC35F2 SNAP25 SOX9 SPARCL1 SPC25 SPRED2
SPRY1 SPRY2 SPRY4 ST3GAL5 STEAP1 STX1A SUV39H1 TACC3 TFAP2B TFF3 TFPI2 TFRC TIPIN TMEM158 TMEM97 TNC TSPAN5 TSPAN8 UGCG YKT6 ZWINT
